# Increased resistance to drug in THP-1, Dinaciclib 10.0 nM

Organism: Homo sapiens
Source: BioGRID ORCS
Library: GECKO v2 (CRISPRn, knockout, Cas9)
Format: Pool, positive selection
Genes scored: 21702
Analysis: MaGeCK
Hit criterion: Score.2 (p-Value) < 0.1 AND Score.4 (sgRNA number) > 3.0
Study: Vervoort SJ (2021), PMID 34004147

KO of the hit gene results in increased proliferation in the presence of the CDK9 inhibitor Dinaciclib

Hits (1580):
DHODH, INTS6, KEAP1, DHX33, HSD17B10, LONP1, HSCB, PTPMT1, MRPS18A, VEZT, INTS12, ZNF592, MRPL3, COA5, PARS2, NDUFB5, SEPSECS, FASTKD5, ENO1, CTU2, NUBPL, MRPL57, NDUFAF3, ELP3, CLPB,
COA7, COX17, PGS1, METTL17, NSMCE4A, MTERF4, RPUSD4, COX7B, YARS2, CAD, KAT7, KMT2A, ELP2, CTCF, MFN2, NDUFS5, NMNAT1, SARS2, POP5, SOD2, PET117, PHB2, MSTO1, CARS2, SMARCB1,
G6PD, HCCS, MRPL13, GUK1, PFDN5, EIF5AL1, NSMCE3, KTI12, FLCN, VMA12, NDOR1, ALDOA, PPCDC, MRPL4, WDR25, NDUFAF7, COQ2, GTPBP3, DMAC1, MRPL53, MARS2, EXOSC7, MAX, SYMPK, C9orf40,
GFM1, POLG, ROMO1, NUTF2, TSFM, ELP4, VARS2, PARP1, MTHFD1, MRPS18B, MYBBP1A, PGD, C1D, MRPL22, FNTB, NDUFV1, DNAAF10, POLR2A, RPS19, URM1, WDR77, NFS1, MRPL38, TRIR, DROSHA,
MRPL23, MTO1, CDIN1, SDHC, BCL2, TWNK, CHMP6, PAICS, AIFM1, MRPL35, DDX39A, GTF2A2, SP1, SART3, LIPT1, MED14, NDUFA8, PELO, NDUFA1, NDUFB1, CTDSPL2, KIF15, RPS10, EIF3F, LETM1,
PAXBP1, MRPL21, AURKB, PDCD10, TBC1D17, SCO1, BLM, MRPL49, PYURF, PLAC9, COX5A, MRPS11, TRAPPC4, CENPP, TUFM, PRELID3B, AASDHPPT, COA4, DLD, MRPS35, MRPL51, GABPA, MRPL42, MRPS17, MRPL20,
FARSA, VHL, ABHD11, INTS8, GATB, COQ3, NDUFB9, LIG3, PPIL4, TFAM, CSRNP1, H3C15, MTIF2, POLR1A, PSMA5, NDUFAF4, DYNLL1, MIS18A, PSMA4, PFN1, HARS1, CENPA, JMJD1C, SMARCD2, AHCYL1,
MIOS, CTDSP1, LRPPRC, SEC14L1, MRPL39, UBE2M, DAP3, RPTOR, IRF2BP2, ENDOD1, HSPD1, ACTR2, PSMG4, MTG1, PAPOLA, TIMM44, EXOSC1, SGF29, MIR6878, ERAL1, MRPS10, ELP6, DCAF1, ALG11, BCS1L,
ATP5PB, LAMTOR2, MRPS7, EIF3B, MNAT1, COX10, MOCS3, SP3, MRPS25, BUD23, MRM2, SLC25A3, RPS4X, EIF2B1, UQCRC2, CHST7, IRF8, PKM, SACM1L, MRPL41, PIK3R4, DPP9, NDUFS7, POLRMT, STN1,
AARS1, ZMYND8, RPL35A, CMPK1, MRPL18, DPY30, BRD2, MBTPS1, MAPKAP1, TXN2, PFAS, HINT1, TTC1, BLTP2, NDUFC1, MRPL12, DR1, NOP56, GTPBP4, PPM1N, ARL8B, BRCA1, RPL4, IMP4, SHQ1,
DNLZ, METTL1, PDS5A, CHRNB2, NDUFA9, NDUFS6, CCN3, RPN2, DCUN1D5, NOL10, GTF2E1, MRPL34, TIMM22, DKC1, PDSS2, GINS4, SCN10A, XPO5, GRSF1, MAPKAPK5, HGC6.3, TMED2, CSE1L, TUBB4B, CSNK1A1,
EMG1, TRUB2, CTC1, MCMBP, ELP5, NDUFS8, MRPS9, COA3, NCAPG, HSPA8, WNK1, TNNC1, UBE2C, HYI, PRKDC, RTN4IP1, TIMM10, MIR30C1, PRORP, CYC1, LAMTOR3, PPAN, DDX27, UXT, PPP1R10,
RBMXL2, PRPF4, AIRIM, POLR3H, UTP20, RPS26, PPP1CC, UBE2R2, SMARCE1, ATP5ME, GGPS1, TEFM, EMC6, NAMPT, DUSP8, TKT, MRPS26, DCPS, SCO2, MRPS16, DSCR4, PF4, PTCD3, GCLC, TFRC,
NARS2, MVD, CFAP97D1, RSBN1L, MRPS30, TSEN54, SNRNP25, CAPZB, MAD1L1, EIPR1, COX18, TRMT10C, WDR18, UTP14A, TRMT112, VPREB1, YEATS2, MEIS2, SH3BGRL, TSR1, WDR59, COG2, FKBP11, RPS27A, INO80B,
AFG2B, EIF4A1, CUL2, SMU1, LRR1, RPS9, DNAJA3, MTG2, TOMM40, REST, SDCBP, INPP5F, TIMM50, RBBP4, METTL16, DHFR, SUPV3L1, XPO1, CCP110, TLK2, WNT8B, SORBS1, TMED10, FNBP4, COX4I1,
RFK, COX6C, EEF1G, MYCT1, ACTR6, PFDN1, BPTF, PAXIP1, POLD4, AGAP4, INTS1, MIR320D2, GTPBP8, COX7C, CYP2W1, SNRPA, NOM1, ACLY, KLHL3, PSMD12, MRPL32, MTPAP, RPL23, TBC1D5, OSGEP,
LAS1L, SSBP1, ACO2, ADPRH, PBRM1, TMEM40, THAP7, ARID1A, ZC3H4, MAGI2, CEP97, TMEM161A, MRPL30, ATP5F1B, HARS2, RNF138, USP17L11, NDUFAF8, PARN, PMVK, RTCB, MRPS12, TPRKB, PRPF19, PYROXD1,
DDX55, SAR1A, HUS1, RBMXL1, RPA3, LILRA1, INTS15, YJU2, UCHL5, ATP5MF, POLR2K, COQ5, FCER2, SPHK1, NDUFA10, GNG5, SLAMF8, PLCB3, MEF2D, VPS35, RPL31, NOC2L, SVBP, GOLGA7B, DARS2,
CHTF8, OR8D4, WARS2, RPS15A, SCAF4, LARS2, COX16, VPS29, RMP24, MAPK9, CXXC1, GLE1, HTRA2, HADH, POLE2, DRD1, PDCD2, TBCB, RARS2, UBA3, DGKH, SRP14, ABCA5, CCSER2, RBMS2,
SLC19A1, ALG2, SLC71A1, PSME1, CT47A1, CTLA4, PTK6, SNAPC5, MTNR1B, NHP2, POLR1H, VMA22, NGRN, PMPCB, MRPL11, MRPL10, PDLIM4, TBL3, MIR1-1, TC2N, POLR1C, PTAR1, PHACTR3, DDX1, MRPS6,
ATP2A2, NSD3, PDRG1, HAUS2, DMAP1, SIK1, EIF6, MRPL36, TRIM56, CAPN5, TAF13, MTRF1L, PCNT, ASH2L, GNPDA2, PRDM7, PYGO1, KAT8, MRPL27, SFSWAP, PCBP4, ZNF684, MRPS34, CAPN9, EVA1C,
BTAF1, HK2, LIPT2, PAK1IP1, MIR483, INTS2, RHBDD2, SDHD, RANBP1, H3C13, APOL1, YWHAH, MIR4424, TRMT61A, CEP44, KRT33B, TRMT6, MIR8087, GFM2, EEFSEC, KMT5C, GPR87, AP2M1, MANEA, UBQLN4,
STK11, PPAT, NDUFS3, NDUFA11, IPO9, EPHB2, NDST2, MTOR, ISCA2, PLPPR4, C9orf57, MRPL16, HSPE1-MOB4, GEMIN4, SAGE1, LAMTOR1, NDUFA13, SLC25A26, MED17, OR51L1, ZNF101, CFAP20, METTL14, BORCS8, TRMU,
FARS2, CBX3, IQCN, MMS19, PEX6, TSEN34, FAM227B, SNAPC4, FTHL18P, TARS2, SLC4A7, MFSD2A, RPL7L1, UTP3, TMEM43, NDUFB11, NOX1, LAMTOR4, POLR3B, TAFAZZIN, IL4, SNUPN, VPS13A, CHMP7, UQCR10,
RABL2A, FH, BIRC5, BRF2, EXOC2, MRPS24, UTY, MRPS21, ZNF143, KGD4, TANGO6, MRPL28, NDUFA3, SSRP1, RPS28, TRAPPC5, BRD7, PRPF38A, NDUFS2, SLC25A51, C9orf78, TIMM23, ASIP, ERCC2, MRPL19,
MRPL46, HAUS3, TIMMDC1, CDC6, LTC4S, CTU1, PDCD7, GART, TAS2R16, MALSU1, GTF2H3, WDR74, NOL4, WDHD1, INTS7, NDUFC2, RTF1, PRR15, ATP5MF-PTCD1, ATIC, MRPS18C, PCMTD2, SLC6A17, DSCC1, OTUD4,
NDUFB10, WDR44, PRDM15, COQ6, ACTR3, GPR180, AXL, CLTC, ZFP64, KRTAP9-8, PMM2, ELP1, SCAP, KLC3, MIR4735, ZNF546, OR8A1, NEDD1, ATP5F1D, TTC27, ATP5PD, EIF4G1, TNFSF13, TFIP11, TNFRSF12A,
COMMD3, CNOT4, NDUFAF1, PRR30, RPS15, DDX28, SAE1, MIR27A, RLF, ATG3, VMA21, MRTO4, SPCS2, KNL1, CEP192, MRPL17, KAT14, LRMDA, COIL, ASAP2, NCBP2, RPUSD2, MED6, CPSF3, RRP36,
GOLGA7, AFG2A, SMC5, CTPS1, SNRPA1, ZNF93, GALE, NUF2, LARP4B, BLK, ADIPOR2, FAM219B, YWHAB, AFF1, MIR208A, CELF2, IMP3, QRSL1, FAU, CAND1, SHOC2, SYNGR2, EMSY, MIR5692B, APOB,
EIF3M, PRRT1, SMC6, MIR708, PGM3, ZFP36L2, FZR1, EZH2, NAE1, MIR3178, MRPS22, MYOM1, CLEC5A, CCDC28A, NDUFAB1, ZWILCH, CDKN2AIP, PITX1-AS1, DMRTB1, VWA1, MIR5684, SURF6, OIP5, RPP21, GRWD1,
PTPA, ABT1, COX6B1, NIPBL, EIF2B5, PCBP1, FBXO8, TG, RCC1L, OR3A1, LENG1, TRMT5, RPP40, ARL6IP1, PMPCA, FAM157A, MICU2, MAPK6, KCNK15, TBC1D3, EXOC7, RSPH10B, CIAO1, MAGT1, FAM20C,
STRADB, H2AZ2, PPP1R12A, CINP, CWC25, DPH3, FHL5, ZNF407, RNF144A, RPP38, HECTD1, PIAS1, UQCC2, HLA-DQB2, MIR378I, NDUFAF6, MED27, ZBTB2, WDR5, ING3, MED12, DCTN5, DDX59, USP34, AKIRIN1,
PRMT5, SLC25A39, EEF1E1, MPZL1, NMB, SLC25A22, ECD, KIF22, HBP1, GMEB2, THAP12, RS1, CNOT1, MRPS14, ARSF, OTC, TOP2A, CITED2, RNF213, PCDH17, CRELD1, RPS29, WARS1, RYR2, PDSS1,
TAAR6, MIR937, ABCA7, RMDN2, MRPL9, MEN1, RPS25, GOSR1, UQCRB, RNF212, LRATD1, TBC1D21, OR10H4, RTF2, MYH9, CRTC1, SNRPC, KIF4A, LINC02910, DAB1, NFKB1, HDC, SRRM1, THUMPD2, ZNF623,
MLXIP, HAS3, GPHRB, OPA1, MTAP, KDM8, MORC1, GTF2H2, SFRP5, MED13L, UPF3A, RNASE11, ATAD2, EIF3D, ARHGAP1, DESI1, FSAF1, DAG1, PGGT1B, LMO4, HAX1, MIR125B2, RPL36A, SLC25A47, WDR82,
SRSF11, AK6, SNF8, MDH2, SERPINB7, PABPC4, NKTR, UQCRQ, RNF125, POLR3A, TLR2, NAA38, WRAP53, BIK, CDCA7L, ASTN1, TOMM20, RRM2B, KMT2B, ANO6, GUCA1A, AURKAIP1, DHRS4, SIRPB1, ITPK1,
USP10, BANF1, IRS2, LYSMD3, MIR378H, HERC4, ATAD5, MCM7, TNFRSF10D, QKI, CDKN2B, DEFB110, COG6, RPS24, NLRP8, DEFA4, DDHD2, CBX5, NUP205, EXOSC4, KAT6A, GABRB3, ZKSCAN7, FOXP3, SCN4B,
HOXA2, BHLHE40, DOCK11, SARS1, PIK3CA, NEIL2, POP1, PAM16, RBM19, XRCC2, SEC61B, MPST, BMP8B, HDAC3, ESCO1, PDXDC1, COPRS, RDH14, MIR596, THAP11, RPS8, NOC3L, STRAP, RRP12, VPS26A,
LSM5, MYL4, NTMT1, CDK6, DNAJC17, THG1L, RUVBL2, ABHD17B, CDC73, CLNS1A, GFER, CFAP298, CD6, LRP5, AASS, GLRX5, AMD1, DDX60L, HGD, MRPL33, HCRTR1, FARSB, LY6G5C, NABP2, UMPS,
ACKR1, ARL9, SCN2A, MRPL45, EMC3, PLXNB2, NDUFA2, RBM12, TMEM231, ALOX12, SAT2, WDR24, TEX30, VPS16, TUBB, ZNF141, CLASRP, SH3BP2, ANKRD49, NCOA2, MIR4281, ZNF229, EIF1AX, INTS10, OXCT2,
EDRF1, DNAJC5B, UMODL1, KNTC1, GPAA1, OR2T3, ARSB, SLC34A2, CYBRD1, PSME4, FBXO11, AOPEP, NMUR1, ELSPBP1, TMEM62, CEP41, RPS5, ZFAT, CMTM3, SSBP4, MIR548AC, TAF1B, NSMCE2, MIR135B, PNMA5,
ABHD5, KLHL5, PTP4A1, CEP68, GALNT3, WDFY2, OR8B8, HSPB8, SNX5, CLINT1, PRC1, SRP19, YWHAE, DEPDC7, RPLP2, AVPI1, DHDDS, TCP11X2, DICER1, BORCS7, STAB2, GABRA1, TRIQK, NEU1, SNAPC1,
RBM33, GULP1, ADAM11, SOX12, ZNF763, PCSK1N, MIR641, CIAO2B, LAP3, IGLON5, GPX2, SHISA5, ACTR5, NCOA1, TMX2, GTF2F1, EIF2B3, SCD5, GOT2, RPL7, GOSR2, SUPT3H, ZCCHC10, DPH6, FKBPL,
YLPM1, PSAT1, DAZ1, ZNF677, KCNS1, CEP295, BMP8A, GAREM1, PPP2R3C, SSU72, CNEP1R1, P2RY6, DNASE1, ACTR10, DDX10, DLX4, NUBP2, IL5, OR8G5, RHOA, TMEM91, GATC, AKIRIN2, TTC39A, FBN1,
PLXNC1, HNRNPK, IRF2BP1, ZNF514, VPS51, GTF2E2, VCP, TIPIN, HMGB1, PWP2, SF3B4, OTOP1, KANSL1L, ACOT7, DPP9-AS1, RAP2B, PHB1, AKT3, EIF2A, ROBO3, FKBP15, SPINK14, CRIPTO, GPR173, TPM4,
KRTAP5-11, CCL25, MIR4255, CDC42BPG, PNPO, TICRR, MRE11, NDUFB2, VRK3, OR6C70, NDUFA6, PTDSS1, PBX1, MECR, BUB1B, GPI, WASHC3, TMEM158, KLK5, LTV1, FAN1, TAMM41, RRP7A, NOP9, KRTAP4-8,
DDB1, LIMD1, KCNH2, TRAM1L1, PRSS42P, DCAF7, RPAIN, DLST, SLC6A7, MORC3, GJD4, KLHL8, SOCS5, RASA4, RSRC2, MIEF2, IMPDH2, HTR3A, C3orf62, TLR8, GALNS, SNCG, SLC39A7, EIF3E, RPL12,
SLC1A6, SDHAF3, PAFAH1B3, FAM199X, FITM2, AGO2, KLK11, MSANTD2, MIR149, UNC13B, NDUFB7, TSPAN11, COPE, UBTF, ANAPC4, MIR6730, UQCRFS1, SYT12, UBE2J2, TAS2R5, LRP11, CACNA1G, KRT8, SLC7A5, ZNF224,
RNF111, ZNF829, INVS, MAVS, SMG7, MRPL15, CDK2, RRP1, ADRA1A, SELENOV, AZI2, CCNH, ACTR8, MRPL50, SNAPC3, OR2T1, LTF, TMEM87A, CTAGE1, SEH1L, RFC3, CPSF2, TAFA1, MTRR, CDC23,
POLR2E, SLC9A5, HSPA14, TP53RK, SPCS3, NFU1, EXOC4, VAMP3, SH2D2A, MIR4442, RSRC1, KLHDC2, RAP1GDS1, ADGRG1, ATP6V1G2, CDC42SE2, KCNC4, ARPC2, NDUFB6, MUC20, TREM2, MUCL3, MRPL43, RPS17, CDKN2D,
ACSM5, CHAC2, ARVCF, LRRN4, OR10H3, CCNB2, PDF, ANAPC1, CCDC34, ZNF443, DNAJA2, MPHOSPH8, RECQL4, FGF7, EPRS1, TADA2B, HSPA12B, CSF2RA_X, BCAP31, PDLIM3, CHST14, FRMPD2, ADAMTS15, WDR4, NUP155,
GADD45GIP1, BNIPL, PARPBP, DHX15, PTHLH, FKBP2, CCNYL1, MIR4490, GTF2H5, NUP62, PABIR2, MCM4, TMEM70, MIR3911, IL7R, LRRC8C, GNG3, CCDC22, SLC50A1, SCAF11, RYR3, BRD9, GPR26, RALGAPA2, LINC01588,
KLK6, AKT2, SERHL2, TMED1, MIOX, NLRP12, MIR4684, INTS13, SENP5, APOA1, EIF1AD, IKBKG, COXFA4, SLC8B1, IL37, DRAP1, CLIC6, FTCD, WHRN, C5orf24, OSMR, SLC24A3, PDCD11, GABRR1, KLHL12,
CD3E, ZFAND4, MIR6132, RNASE2, BRCA2, TNFRSF13C, CEMIP2, POLR3F, ATP23, MRS2, KRTAP1-3, ZFHX3, FANCA, AGAP1, PGA3, POLR2L, CD5L, CENPT, ZBTB17, TAF1C, ZBED6, EXOC3, RPL10, ARPC3, MIR190A,
TRPM2, CXCR1, HGSNAT, VTCN1, MPV17L, BRSK2, TXNDC2, OR6K6, BTBD17, CYSTM1, CHIC1, MYCL, FOXB2, BCAS2, OR6C65, TNRC6A, H3-3B, SENP8, DDO, MIR649, UBXN7, CWF19L1, C1GALT1, PDCD5, LSM3,
ALDH16A1, ZDHHC9, KIF7, DNAJC21, MRPS33, FTO, UFSP2, STAG2, FAM216A, ICE1, VCPIP1, SPCS1, CORO1A, TMPRSS13, SH2D1A, CAB39, EXOSC2, KCNG2, PPFIBP1, PPIP5K1, GRB2, ADRB3, TFB1M, NOMO1, PPA2,
ZW10, SLC10A6, NDUFV2, TUBD1, RRS1, ITGB6, SKP2, CNN2, CCNJ, CISD3, OR51G1, CBARP, ASB4, OR52E8, ARL13B, ZRSR2, PIK3C2A, SCN5A, TRNAU1AP, DDB2, ZNF526, ALPK1, AP2A1, NAA35, MIS18BP1,
MCF2L, ARL6IP6, FAM234B, SRM, GDNF, LDHA, RBSN, RGS18, COL27A1, FAM204A, TRAPPC11, SRFBP1, ZNF609, USP53, RPF1, ENPP2, FAM181A, PAQR8, RPS14, CCNF, HMGB2, MED8, OR52N1, MED1, MTRFR,
ZNF135, RFNG, PBXIP1, RNF115, DDX47, C19orf12, TACC1, ERICH3, FANCI, PLPP6, C11orf48, FANCE, SYNPO, SNW1, CAPNS1, POLR2H, CCDC110, HPCAL4, URB1, RRN3, OR6C2, FGF3, CRYBA2, GFOD2, SPRR2G,
ZBTB41, OLIG1, ATP5MGL, UBE2G1, OVOL3, ACSL4, EPHA5, ARID2, SNX27, NMRK2, SPTSSA, KAT5, HERC3, CUBN, PSD2, TUBE1, ROCK1, DIP2C, MAPK1IP1L, KCNK18, FBL, SMIM1, LHX3, MED29, PHYKPL,
ZSWIM2, MTMR8, FLT3, DHX37, RPL7A, COL10A1, LAG3, TMEM95, RPS6, CASP7, BANP, MYO5C, IFFO2, DNAJB1, NSUN6, SCP2, ACOXL, TJP2, STX7, RAD21, ZNF671, ZNF208, CCDC172, GAL3ST4, INTS5,
HIGD1C, RBBP5, DLG5, TRAPPC12, PPP1R37, RPSA, C9orf85, PROC, FDPS, FCGR3A, KLHL41, COPZ1, SLC25A36, LCE2A, NUMBL, LYRM7, CAMK2A, LIAS, PRXL2A, PTBP1, GUCA2A, ZNF98, LOXL1, CCL26, MED16,
HIGD1A, BBS2, ITPRIPL2, PLCB4, YES1, HBG1, DNASE2B, COG4, SPAG5, FERMT1, SOAT1, CHAMP1, PHLDB3, STIP1, FABP2, NKD2, SP140L, GPS1, GTF2H4, C8orf33, HSD17B4, FEV, NLRP1, CMTM2, FES,
PLEKHG7, PPIL6, LINC01619, GCDH, CXorf51A

Cells: THP-1 (Monocytic Leukemia Cell Line)
Setup: Drug Exposure, 21 Days, Dinaciclib 10.0 nM
Phenotype: response to chemicals
